Gene list: A549 CERDULATINIB 100NM 24H
Species: Homo sapiens
Database: Enrichr library Sciplex Drug Perturbation Signatures 2025
Set type: genes differentially expressed after treatment with a drug or compound
Resource: https://jaspar.elixir.no/

Up-regulated or higher (499):
ECPAS, NCEH1, THADA, RBBP8, MEIS2, ABLIM1, XPO4, SLC4A2, ABL1, SYNE2, RPLP1, DCBLD1, ASCC3, PPP1CA, CAMKMT, HFE, ENO1, STRN, CAV1, EIF3A, RPL13A, ALDH3A1, GNG12, PLK1, SLC16A1,
ZFP36L2, CLINT1, PSMF1, GOLGB1, RPS3, TMEM87A, SLC2A1, GABRB3, FZD9, PDGFD, L3HYPDH, FRK, NHP2, NQO1, YARS1, CHMP2A, SMC4, PELP1, EPC1, CENATAC, AKR1A1, GNAQ, KRT81, HIPK2, ALDH1A1,
VTI1A, MISP, OGDH, DBI, ZNF280D, S100A6, CCAR1, FAT1, SCAMP3, GALNT15, FLII, KRT4, PRSS23, CCT6A, TMEM123, ZFHX3, LASP1, CTPS1, PREPL, MAPKAP1, SIN3A, DIP2C, AKR1C1, ATPAF1, UCHL1,
CENPF, DIAPH1, RPS4X, FKBP4, SEC63, CCDC18, ENTPD4, CCDC125, ITGB1, ZMIZ1, LRPPRC, FXYD5, SLC7A5, MZT2B, LMAN2, VPS72, HACD2, ZFC3H1, LYPLA1, CLTC, SETX, POTEF, PFN1, SETD5, ITPR2,
TNFSF15, OSBPL6, AKR1B1, PRKDC, CCND1, XPC, ATP5PD, SLC39A10, PRR11, UBXN1, CNDP2, PLIN3, TSNAX, ATP6AP1, STX8, SSRP1, FNBP4, BRD2, GPS2, DSPP, ABCC2, SEC11A, DLG5, CCDC80, KRT8,
RPL32, CST3, HMGCS1, HSP90B1, PLEKHA7, ROCK2, RTN3, TPI1, S100A10, DAZAP1, IGSF11, RPL37A, RND3, H3-3B, HAUS8, INTS7, MBNL1, LIMCH1, SCD, CYTH3, TMCO1, LY6E, ZBTB35, FIGN, L2HGDH,
PAFAH1B1, FDFT1, MAP2K5, LDHB, KIF2A, PHPT1, EIF4G1, PCDHB16, ZNF217, FLNB, TPT1, MALT1, PSAT1, ERP44, EIF4EBP1, AKR1C3, PHB2, CYBA, BORCS7, RXYLT1, VCP, CENPO, NUMBL, PIGG, GRIN2B,
ZBTB1, NDUFAF6, CCNI, SLC25A26, SEPTIN9, SPNS1, CTSC, CPLX2, PROC, SQLE, SNF8, PPP3CA, MGA, FTL, PROCR, TPR, ITPRID2, GSTP1, HADHA, OAZ1, RNASEH2B, DMPK, ATP9A, USP47, GMCL1,
DMXL2, RPS27A, MAST4, RPL39, BMS1, SLC12A2, AKR1B10, RRM2B, CIZ1, SMARCA1, CEP128, CALM2, CASP2, ATP1B3, COL5A2, CRTAP, RPL9, ZBTB44, CLU, TOR1AIP2, TOP2A, MYDGF, FOXJ3, BCL2L1, CCDC14,
NARS1, PRKRIP1, HDLBP, DDX23, PACS1, ARHGAP18, CALM1, TTC19, SHPRH, MTDH, SHKBP1, SFTPA2, TUBB, DKC1, UQCRC1, MACROD2, USP12, MTOR, POLDIP2, PPM1G, KMT2A, NR1H2, EIF1, ATP13A2, MORF4L1,
NFE2L1, PPP1R12B, TCF20, UBA52, SF3A3, PPP2R1A, RPL18A, FBXW11, MLPH, SARS2, SLC2A6, CLEC16A, RPS16, IFFO2, BCLAF1, PDE10A, DPH6, LARP4B, ARRB1, KRT19, PRAG1, OSBPL10, CADM2, CCDC34, MAP4K4,
JAK1, ACTG1, TALDO1, CEMIP, SMYD3, DNM1L, HACD3, TMSB10, TSPO, YWHAB, EIF5AL1, ATP5MK, STIL, RUSF1, TBX18, MYH9, KRT18, NACC2, PPFIA1, MASTL, PLEC, EGLN1, PTP4A2, CLIP1, PDZD8,
RB1CC1, IMMP2L, DARS1, VPS53, SLF1, PRKAR2A, CACUL1, RPL27A, TMEM168, RPL8, EIF5B, OST4, ANXA2, SLC35B2, FLNA, EBF1, SLC5A6, EFTUD2, FAM107B, ANKRD17, TSPAN15, POLR1A, ATL3, ACTR2, FCGRT,
UGDH, NETO2, ATP5F1B, CORO1B, DENND5B, TULP3, UBL4A, DHX9, MRTFA, MSRB3, SYNGR2, FTSJ3, RPLP0, CSNK1G2, BSG, CLIC4, RPLP2, MYADM, ANKFY1, KIF18B, TMEM127, CEACAM6, MAVS, ECE1, RC3H2,
LRRFIP1, PPP6R2, UBE2I, PLGRKT, MYO1E, KDELR1, CCDC47, MAP1B, NBEAL2, LURAP1L, PACSIN2, MCM4, UBC, BTBD7, CCND3, ZNF106, HMBS, TLN1, RBMS1, PPME1, RPL21, H1-10, COX6A1, RNF167, CMTM7,
ATP9B, EDF1, TPM4, RPS21, PRKRA, ZNF655, HNRNPC, ZNF3, TMBIM6, ANKS1B, C1S, KDM3B, RPL18, CD151, RAPGEF2, FAM133B, C1QBP, EPHX1, HNRNPDL, FADS2, KATNBL1, SLC7A11, ZMYND11, B4GALT1, RHOBTB3,
RAB15, MICU2, RPL31, MIS18BP1, NQO2, CDK4, RPS14, TUFM, MRPS7, COP1, MRPS5, PKM, LTAP1, CTNNA3, KPNB1, COX8A, SYMPK, IER2, ACTN4, VIM, CNOT1, PIGN, BAMBI, MTCL2, PRRC2B,
IFT54, TMEM120B, COBL, BRI3BP, PSEN1, LDLR, ARL6IP5, MRPL13, ACLY, RUFY2, TRIP12, ATF4, PCNX1, NFKBIA, DYNC1LI1, EXOC6B, EIF2S3, MARCHF6, HSPD1, INAVA, BAZ1B, COX6C, FRA10AC1, TOP6BL, YBX1,
CBX3, SLC1A5, RDH11, GAPDH, CCT2, EPS8L2, KRT7, CTSZ, RPS17, RBL1, TES, ARIH1, CAVIN1, NFE2L2, NPM1, RPS25, MUSK, RAB10, RPS15, DCTN2, MAP3K2, HIF1A, AHCYL2, ITFG1, NHERF2,
FANCI, RBM15, JAG1, PRXL2A, SLAIN2, CTSD, S100A4, CEP192, VPS13C, KHDRBS1, DHRS7B, SNRPB, IP6K1, NBR1, RNF103-CHMP3, NCKAP1, ATRAID, TUBA1B, ASH2L, XPO1, EHD2, SSR2, MCM7, ATP1A4

Down-regulated or lower (500):
AAGAB, AAK1, AATF, ABCC1, ABCC3, ABCC4, ABI1, ABR, ACACA, ACSL3, ACYP2, ADAM17, ADAMTS10, ADD3, ADGRG6, AGAP1, AGFG1, AGO3, AGPAT5, AGR2, AHI1, AKAP10, AKAP12, AKAP13, AKAP9,
AKT3, ALG8, ANAPC5, ARB2A, ARFGEF2, ARHGAP24, ARHGAP26, ARHGAP29, ARHGEF28, ARID2, ARID4A, ARL15, ASAP1, ASH1L, ASPH, ASPM, ASXL1, ATE1, ATP1B1, ATP2A2, ATP8B1, ATRN, ATXN1, AUTS2, AVL9,
AVPI1, BABAM2, BCAS3, BICC1, BICD1, BIRC6, BPTF, C5, CA12, CACNA1D, CALCOCO2, CAMK2D, CAPNS1, CARMIL1, CBFA2T2, CCDC91, CDC25C, CDC27, CDC42SE2, CELF1, CEP112, CEP170, CERT1, CHCHD3, CHD1,
CHD9, CHST11, CLASP1, CLIP2, CLNS1A, CNKSR3, CNNM2, CNTN1, CNTNAP3B, COL4A5, COPA, COPS3, CORO2A, CP, CPEB4, CPPED1, CREBBP, CRIM1, CSGALNACT1, CTBP2, CUL4A, CUX1, CYB5B, CYRIB, D2HGDH,
DAD1, DAPK1, DCAF10, DCBLD2, DENND4A, DGKD, DGLUCY, DHRS3, DIAPH2, DIP2B, DIS3L, DIS3L2, DNAAF9, DNAJB14, DNAJC1, DNAJC5, DNMBP, DNMT3A, DOCK1, DOCK5, DUSP16, DYM, DYNC2H1, EDARADD, EFNA5,
EGFR, EHBP1, EIF3I, EIF4A1, EIF4G3, ELF2, ELL2, ELMO1, EML4, EPC2, ERBB3, ERC1, ERICH1, ESYT2, ETHE1, EXOC6, EXT1, EZR, FAM13B, FAM168B, FAM177A1, FAM222B, FASTKD1, FBXL20, FBXO11,
FBXO28, FCGBP, FCHSD2, FER, FERMT2, FGA, FGB, FGD6, FGFR1, FGG, FHIT, FILIP1, FMNL2, FN1, FNBP1, FNDC3A, FNDC3B, FOSL1, FOXP1, FRMD3, FYCO1, GALM, GATAD1, GBE1, GCLC,
GCNT2, GFPT1, GIGYF2, GLG1, GLIS3, GLYR1, GMDS, GNB1, GNB5, GPATCH8, GPC6, GPCPD1, GPRC5A, GRAMD1B, GRB14, GSPT1, GSR, GTPBP4, GULP1, HECTD1, HM13, HOMER2, HP1BP3, HSCB, IBTK,
IDE, IFT88, IGF2BP2, IGF2BP3, IL1R1, INTS10, INVS, IQCK, IRS2, ITGAV, JMJD1C, KANK1, KANSL1, KAT6B, KCMF1, KCTD1, KIAA1958, KIF11, KIF13A, KIF3A, KLF3, KLHL24, KSR1, KYNU, LARP1,
LARP4, LATS1, LGR4, LIMD1, LINGO2, LLGL2, LMTK2, LPGAT1, LPP, LRRC28, LTBR, MACF1, MACROH2A1, MAN1A2, MAP3K13, MAP4K3, MARK3, MBD4, MBTD1, MCU, MECP2, MED13, MED13L, MICU1, MKLN1,
MLEC, MLLT10, MLLT3, MRTFB, MSI2, MTUS1, MUC5AC, MYO10, MYO1D, MYO9B, MYOF, MZF1, N4BP2L2, NASP, NCOA1, NCOA2, NCOA3, NCOA6, NCOR1, NCOR2, NF1, NFAT5, NFX1, NINL, NLK,
NLN, NPAS2, NPLOC4, NR6A1, NRDC, NRIP1, NRP1, NTN4, NTRK3, NTS, NUCKS1, NUFIP2, NUMB, NUP210, OGA, OPHN1, P4HA1, PARD3, PCBP2, PCDH9, PCED1B, PCNX2, PDE3A, PDE4B, PDE4D,
PDE7A, PDE8A, PDIA3, PDIA4, PDLIM5, PER2, PFKP, PHACTR4, PHC3, PHF21A, PHIP, PHLPP1, PI4KA, PIAS1, PIP4K2A, PIR, PITPNA, PITX1, PKN2, PKP4, PLAUR, PLCB1, PLCH1, PLD5, PLPP1,
PMS1, PNISR, POLR2A, POLR3B, PPIG, PPP1R12A, PPP1R13B, PPP4R1, PPP4R2, PRKCA, PRKCSH, PRKD1, PRPSAP2, PSD3, PSMD11, PTBP1, PTBP3, PTCD3, PTGR1, PTK2, PTPN12, PTPN2, PTPRJ, PTPRM, PUM2,
RAB14, RAB1A, RABGAP1L, RACK1, RAD51B, RAD54L2, RALGAPA2, RALGPS2, RANBP9, RAP1B, RARRES1, RARS1, RASAL2, RBBP4, RBM14-RBM4, RBM39, RBM47, RBPMS, RCAN3, RERE, RHPN2, RICTOR, RIOK3, RNF19A, RNGTT,
ROBO1, RORA, RPL28, RPL4, RSBN1L, RTTN, SAMD4A, SATB2, SCAI, SERINC5, SERP1, SERPINA2, SERPINE1, SFXN5, SH2D4A, SH3D19, SH3PXD2A, SHANK2, SHLD1, SIK3, SIPA1L3, SLC22A3, SLC23A1, SLC2A13, SLC35F3,
SLC38A9, SLC41A2, SLC6A6, SLMAP, SLTM, SMC1A, SMCHD1, SMG1, SMG6, SMURF2, SNRNP200, SNX29, SON, SOS2, SPAG9, SPIDR, SPIRE1, SPOP, SQSTM1, SRBD1, SRGAP1, SRPK2, SRRM1, SRSF4, SSH2,
ST3GAL5, STAG2, STAT3, STIM1, STK24, STX2, SVIL, SWAP70, TACC2, TAF1, TAF2, TANGO6, TAOK3, TBC1D8, TBL1X, TCEA1, TCF12, TFCP2, TFPI, TGFB1, TGFBR2, THRAP3, THRB, THSD4, THSD7A,
TJP1, TLK2, TLN2, TMC5, TMEM156, TMEM164, TMEM41B, TMOD3, TNFRSF10B, TNFRSF10D, TNFRSF1A, TNFRSF21, TNRC6A, TNRC6B, TNS3, TRA2A, TRAPPC12, TRPM7, TSPAN14, TTC28, TUBB6, TUBGCP5, TXNRD1, UBE2D2, UBE2E2,
UBE2H, UBE3D, UBR5, UGGT2, USP3, USP34, USP36, USP53, USP7, WDR26, WDR44, WIPF2, WSB1, WWC1, WWP1, WWTR1, XIAP, XRN2, YY1, ZBTB20, ZMYND8, ZNF609, ZNF652, ZNRF1, ZNRF3
